Organism: Homo sapiens
Source: Enrichr library RNAseq Automatic GEO Signatures Human
Set type: genes differentially expressed between conditions of a GEO RNA-seq study

Up-regulated or higher (249):
SNURF, SECTM1, KIAA1191, SPSB1, POLR2A, LARGE2, PRMT5, NOP2, FZD5, PIP5K1A, NT5DC3, ELF3, P2RY2, SLC16A3, CH17-258A22.4, FAM43A, ELMOD1, KCNK15, EIF5A, ESPN, MAP3K9, RP11-231C14.4, RAPGEFL1, PGR, URB1,
PGPEP1, RPL3P4, MYRF, SMN1, HK2, NCOR2, NRTN, NBL1, CABLES1, PPRC1, ECEL1P2, ADAMTS12, DOK7, CCDC146, SNN, RGPD6, NCS1, WDR12, SLC2A1, ABCA1, GADD45G, CNNM4, PPP2R2C, ABCC1, MSX1,
SLC7A1, ITGA6, WNT11, ADAMTS6, TET3, MLXIP, TMEM120B, PGAM5, RP11-159D12.5, PLCB1, ANO1, RPS26, SLC1A5, VCAN, TMEM184A, MUC16, RGS12, ARHGDIA, CYBC1, ZFP36L2, NHERF1, IKBKG, ADGRG1, ANKRD13B, LDB3,
HAPSTR1, PABPC4, PAICS, STARD7, FBLN1, B4GALT5, MDK, XPO5, PRDM11, LARP1, YBX3, FKBP4, STEAP3, KDM4B, SLC19A1, ALPP, SMG1P2, NCR3LG1, FOXK2, TOM1L2, SORD, OGFOD3, HSPB1, HES2, SULT1A3,
DKC1, ADAMTS9, TMEFF1, PRSS56, KAZN, PKN1, SRRM2, PEDS1-UBE2V1, SLC2A3P1, LRP4, EEF2K, SLC7A2, RBM24, USP6NL, BEND3, MAL, HEXD, DEGS2, IKBKGP1, ZNF511-PRAP1, KCNJ5, KCNF1, RHEX, SLCO2A1, TBC1D5,
ALDH1B1, SOCS7, KMT2D, RP11-347C12.1, PIM1, PPARGC1B, UTS2R, ADSL, DYNLL2, OAF, ANGEL1, CPZ, PMAIP1, FAM9C, B4GALT1, SLC47A1, HTRA3, KAT6B, RAP1GAP2, SMR3B, XXYLT1, NCOA4, E2F2, CTD-3074O7.11, TGM2,
EIF1, SRP9P1, HTT, EIF4A1, CDCP1, GSAP, MICAL2, ALPI, SMCR8, QSOX2, IER5L, IVD, RIMS4, RPS6KA2, SCARB1, PFKFB3, ADPRHL1, SLC39A14, DIS3L2, NOP16, MLLT6, CTC-260F20.3, NPTXR, MARVELD1, PDZD2,
TACSTD2, RP11-571M6.15, ALPG, TRIM16, LFNG, MDM4, CTB-54O9.9, VMAC, AC009950.1, NOLC1, ECEL1P1, SOX17, CTC-479C5.12, RNF223, ZSCAN21, ZNF395, AHNAK, NDST1, SIPA1L2, GREB1, FAM171A1, DHFRP1, SLC25A23, BCL3, POM121,
SALL1, TXNIP, TULP1, RP5-1022E24.6, SYNJ2, DNPEP, KCNJ5-AS1, NOTCH2, NUS1P2, ANXA9, NPPC, HSPA8, MYC, CIPC, CKB, ANPEP, COL1A2, RHOU, ACACA, RP11-651P23.4, MSMB, DLX2, NARF, GCSHP3, STX18,
CUX1, ABC13-47488600E17.1, PRICKLE1, TTLL12, SLC6A15, SLC5A6, ADGRG5, ODC1, C6orf132, BCR, MAZ, GAB3, DLX1, CAPS, TMEM185B, PEG10, KLF11, LETM1, HS6ST2, KSR2, RP13-582O9.6, PLEKHA2, VDR, AP003419.11

Down-regulated or lower (250):
SOX6 SOX9 B2M ZNF608 DUSP5 CAMK2D CD40 DUSP1 MALT1 FSCN1 PLXDC2 HLA-DRA IFNL2 CXCL9 ELN BIRC3 KCNN1 TNFAIP3 IFI44 ALDH3A1 HLA-A GTF2IP4 IGFN1 SYNE3 COL6A1
GPR132 PZP ST8SIA4 IFNL1 CIITA ATP1A2 LRRC3B TAX1BP1 NCCRP1 IL7R AKR1C2 IFIT2 TRIM22 GOLGA8H DEPTOR SULT1A4 CCL22 TUNAR SAMD9 ROMO1 PLCB4 ISG20 SAMD9L TSPAN2 NAP1L4
ULK4P3 DMBX1 LAMP3 SLC9A9 ABCC3 PARP9 XXBAC-BPG246D15.9 ARID5B MAP2K6 CTSV SLAMF7 ITGB6 RP11-443P15.2 GRIA2 RBBP8 HLA-F PLK2 HLA-DRB1 ULK4P2 CXCL10 JAG1 OPRK1 CDH6 ADGRV1 OAS3
DYNC2LI1 PDE3A CCND1 NBEAL1 DLL4 CD86 DHRS3 CRLF2 CXCL11 FAT2 AKR1C1 FREM2 SYNPO2 SRGN ARSJ IFI44L EMP1 PMEL DNAJC17 SPATA31H1 MALL SYNM BASP1 IDO1 HSD17B7
HMGCL AHNAK2 SDCBP2 ZNF366 CDKN3 RGS10 GPRC5C MGLL MBNL3 ANXA2 NCMAP CCNA1 TRIB2 DUSP6 NRXN2 GDPD5 ITGB1 SAT1 AR AC010547.9 HLA-B JAZF1 HOXA13 TAP1 EPSTI1
SH2B3 VIM POTEF CCL5 THBS1 MX1 NR4A3 PRSS23 ADAM19 SIGLEC1 CCR7 UBASH3B CYP1A1 FLT3 NREP GPRC5A GCSAM COL14A1 HLA-DRB3 CCDC33 TRIM2 HLA-DQA2 SULT1C2 RSAD2 PRIMA1
EPB41L2 GOLGA8J LY75-CD302 SLCO5A1 SYNPO GBP1 RP11-632K20.7 PTPRQ MAP3K14 IFIH1 AC009022.1 TRAF1 HLA-DOB WNT9A TGFBI ETV5 HES1 TMEM107 BLTP1 RPS2P46 DENND11 SGCA DST ANXA3 CDKN1C
ANGPTL1 RP11-599B13.6 PFN1P2 SAMSN1 CTNND2 TGFA MGAT4A RASSF4 P2RY10 RGS1 ENTPD2 CAP2 OAS1 OLFM1 EBI3 GOLGA8Q IFNL3 PGM5 CD80 SEMA3A CYTIP NEURL3 TP53I3 AC006486.9 DAPP1
PARP14 NWD1 TNFRSF12A CLDN1 IFIT3 TNFRSF19 PLA2G4A SERPINB9 ITGB8 HLA-DPA1 CYRIA LSP1 PALLD TAP2 NAV2 ICOSLG CCL19 AP1S2 MYO1G BCL2A1 TXLNGY OAS2 HSPA1A APOBEC3G RSRP1
MTCO1P12 HAPLN3 RAMP1 HMGA2 IL4I1 HES6 KCNE3 SATB1 CD83 AFF3 KLF10 SEMA6A TNFAIP2 IL10RA LY75 IL2RA MAP2 ADGRF1 GOLGA8N COL12A1 SEMA3C ISG15 MMP17 IGFBP5 ARHGAP29

Gene list: Ishikawa H3B-5942 Standard Care GSE115608 2
Study: GSE115608
